Organism: Homo sapiens
Source: Harmonizome dataset LINCS L1000 CMAP Chemical Perturbation Consensus Signatures
Set type: small molecule perturbation
Association: gene-small molecule associations by differential expression of gene following small molecule perturbation
Measurement: gene expression by L1000 assay

Increased expression (4):
UBE2A, C1orf105, CHRNA2, TTC22

Decreased expression (11):
- HMG20B (high mobility group 20B)
- PLK1 (polo like kinase 1)
- QSER1 (glutamine and serine rich 1)
- KIF18A (kinesin family member 18A)
- ARHGAP11A (Rho GTPase activating protein 11A)
- SPC25 (SPC25 component of NDC80 kinetochore complex)
- DNAJC24 (DnaJ heat shock protein family (Hsp40) member C24)
- UBE2C (ubiquitin conjugating enzyme E2 C)
- ALKBH4 (alkB homolog 4, lysine demethylase)
- PARP2 (poly(ADP-ribose) polymerase 2)
- SLC25A21 (solute carrier family 25 member 21)

Gene list: hycanthone
A thioxanthen-9-one compound having a hydroxymethyl substituent at the 1-position and a 2-[(diethylamino)ethyl]amino substituent at the 4-position. It was formerly used (particularly as the monomethanesulfonic acid salt) as a schistosomicide for individual or mass treatement of infection with Schistosoma haematobium and S. mansoni, but due to its toxicity and concern about possible carcinogenicity, it has been replaced by other drugs such as praziquantel. (Chemical Entities of Biological Interest Ontology, CHEBI_52768)
